Gene set: PLS1
Species: Homo sapiens
Database: Harmonizome dataset CM4AI KOLF21J CRISPRi Gene Perturbation Atlas
Description: plastin 1. Plastins are a family of actin-binding proteins that are conserved throughout eukaryote evolution and expressed in most tissues of higher eukaryotes. In humans, two ubiquitous plastin isoforms (L and T) have been identified. The protein encoded by this gene is a third distinct plastin isoform, which is specifically expressed at high levels in the small intestine. Alternatively spliced transcript variants varying in the 5' UTR, but encoding the same protein, have been found for this gene. A pseudogene of this gene is found on chromosome 11.[provided by RefSeq, Feb 2010] (NCBI Entrez Gene Database, 5357)
Set type: gene perturbation
Association: gene-gene perturbation associations by differential expression of gene A following perturbation of gene B
Measurement: gene expression by RNA-seq

Increased expression (249):
ASB15 KCNJ2 PLCH2 TUBB8 SLC30A4 ASPA TNFSF18 KCNRG C11orf86 CA6 TRIM73 GJB3 CCL5 OR10A4 SLC5A1 MAP9 SACK1A GPR52 SLC26A1 ALOX15 CYP2A13 ZEB2 ADRB2 UPB1 OTUD6A
THRSP ABCA4 HIC1 NWD2 CYP4A22 SLC10A5 PANO1 PCDHGA11 WFDC11 CD38 VPREB3 PRR29 ETV7 OR4D9 HCST TTLL2 C8orf74 SOWAHB DLL4 S100A1 TMEM121 IL2RB DENND6B GALR3 IRX1
TEX53 SELE GPR35 ALX1 APOBEC3H PROX2 SPMAP1 RAB36 TSPAN1 SPATA22 SDR16C5 CCN3 CARMIL3 CABCOCO1 LINC02268 LOC124903233 MYMK LHFPL7 LY6L IHO1 TEX13D UBE2L5 TEX46 GARIN1A CELA2A
CCR8 IZUMO4 PVRIG OR2A25 SPDYE6 ARHGDIG GPR6 HLX ENPP6 CD6 AGTR1 CD300LG PCDHA7 MAP1LC3C HSPB6 AWAT1 TLR7 C1orf162 OR2AT4 TMEM235 C10orf67 CLEC3A MAGEB2 PCDHB12 NYAP2
CD226 GFI1B LRRIQ3 ERICH6B OAZ3 CALHM2 CALHM3 HPX HUS1B DRD5 WNT7A CYP2A6 ANKRD63 CCL27 CH25H ZNF2 OXGR1 NLRC5 NXNL1 GPR12 THTPA CRYBB3 IFITM5 ALOXE3 RUMY3
CITED1 GPR149 KCNA2 KCNA5 ADAM12 NPY2R ZNF831 VMO1 PDK4 C1orf105 DAW1 ISLR TEX19 CHI3L1 HRCT1 ZFP92 ARL13A TG ANKRD53 DLX3 SEZ6L EBF3 PAG1 PLA2G4F LANCL3
CMTM5 NNMT MAGEB17 ZNF679 PKP1 MAPK8IP2 LY6G5C ADRA1A TICAM1 SLITRK1 A3GALT2 PCDHGB4 MT1A MBOAT4 LOXL4 NLRP7 VWC2L SLC7A4 TMEM88 GCM2 TGM6 MIEF2 PYY ZNF688 TMSB15C
NUP43 STAB2 FAM222A GALR1 DNAAF4 DAPK2 EXOSC10 IWS1 NTHL1 CBY1 SRSF11 RPL35A PPARGC1B ATP13A1 CPN1 KLHDC10 PARP9 VCPKMT DNLZ DEFB131B ACTL6B TMEM179 PARP10 SLC44A4 MAGEF1
ZNF354B GMNC ARMC2 C15orf40 EPB41 APOOL POLR3G ANXA7 GARS1 BRD4 SVEP1 CSP2 TMEM139 FUT1 SYT10 ZNF200 AK8 MFNG ZNF540 SLC46A1 OTUD5 GGH CHRM5 SDC1 CEP43
GPR137C ARSG SRD5A3 SYNJ2BP NEXN GPALPP1 DDX21 RPS26 BCDIN3D BLVRB FAU SAAL1 XAB2 GBF1 HES1 TMED7 SRSF9 H3C7 ITPRIP TERF2IP CFL1 NFRKB TMPRSS2 MFHAS1

Decreased expression (120):
CBX4, C14orf39, SHD, FLT3, GPR171, MMP9, TYMP, LHX6, KLHL34, ACADL, ACKR3, TBX22, NUTM2G, PRG2, SLC35D3, PSTPIP1, DCST1, TMC3, SLC23A1, CXCL2, PROB1, CCDC62, ZFP57, OR6A2, FABP12,
PLK5, SLC35G5, CD200R1L, HLA-DPA1, BBS5, GBX1, RBBP8NL, CISH, XIRP2, FIMP1, C2orf72, DRD4, VMAC, C11orf96, TLR2, MC1R, CERS3, NPIPB15, CDKN1A, C17orf67, STON2, PPWD1, SLC47A1, HPSE, MESD,
NADSYN1, NANOG, SLC5A12, TSSK3, SNTB2, ACP6, SERBP1, SPARCL1, TULP3, SEPTIN4, MTREX, ELAVL3, PIWIL4, EFCAB5, CTTNBP2, FLNA, POLR1G, BRF1, TCF7L2, PAMR1, HDHD5, ESRP1, DNHD1, SHC3, VPS45,
RCOR1, OAF, KPNA2, RUBCN, MRS2, AP3S1, CAD, TJP1, MAP7, GLI3, RASGRP1, LRCH2, SHOC2, APOBEC3F, F3, ATP6V1F, BOD1, GRIN2C, VILL, PCDHB15, SCARF1, SNAP91, COL16A1, SLC9B1, ZDBF2,
PRR13, CHD8, GLYR1, HINFP, PPP1R12B, MOAP1, SPRED2, C2orf76, DCAF5, DHRSX, PLEKHA6, ZNF589, CLCN5, TWNK, PLS1, SLC35C1, GFPT1, SCUBE1, MYOF, TRIP4
